# KCNK2 knockdown 96h HT29

Organism: Homo sapiens
Source: Enrichr library L1000 Kinase and GPCR Perturbations
Set type: genes differentially expressed after knockdown, knockout, mutation or overexpression of the named gene
Resource: https://clue.io/

Up-regulated or higher (300):
MAK16, MTF2, OR6A2, RPS18, PTAFR, VAV1, KIR3DL3, TMSB10, ZC3H7B, IL23A, RPL23A, PKP4, ADIPOQ, EIF3D, TAS2R14, AQP3, OPTN, EMG1, BMAL1, CD101, GPR107, LAS1L, DNAJB1, LUZP4, NUP214,
NRF1, PPARD, GPR176, CDH4, KPNA6, ERC1, RBKS, ZMIZ1, RPRD2, MAMLD1, PCDH1, EDN2, KLF5, AMZ2, SIL1, OVOL2, FASTKD2, C10orf95, TALDO1, CNDP2, ACTR10, PEX10, KDM6B, RAB31, ITGAX,
PCNX2, KRTAP1-1, DRICH1, ZFHX2, CLOCK, PILRB, PRKAG2, CSTPP1, RPP14, LONRF3, SCAND2P, SFTPC, HSPBAP1, CBR4, TXLNG, RNF25, PDCD5, ALPL, EXOSC5, COL11A2, MTF1, FRAT1, EEF1A1, PTPN3, NHLRC2,
ANGEL1, LPO, KCNMA1, F2RL1, RAD51B, TAS2R16, CHTOP, ZSCAN16, KLF4, SHANK2, MRPS22, AGA, ICOS, CCT3, RACK1, GOLGA8A, RPAIN, GABRA3, LIM2, SMNDC1, CXCR5, MMP25, CREB3L1, WWP2, ARHGEF11,
FCHSD2, ITIH3, PON1, DUS1L, ACVR1, PDLIM7, TNIP2, NPTX1, NCALD, ST8SIA5, FAM86C1P, STK3, ATP6AP1, ZNF580, DENND5A, SRGAP3, TNFRSF9, NCSTN, EZH1, PSMD7, TMEM212, SLC1A2, CABP5, TMEM147, GRM7,
MMP19, TAAR5, GK, NFKBIB, MNAT1, PCDHGA11, ANAPC10, TAF2, ERCC4, NPC1, NOL12, ALDOAP2, USE1, PRKAA2, C14orf93, COX16, UQCRC1, PAPOLA, PRDM5, GCC1, AMFR, CLDN16, TRMO, KRT17, ZBTB11,
BCKDHB, RPS10, ZNF263, APBA2, EPO, TMCC1, SETDB1, DNAJC16, UQCRFS1, MC5R, KAT6B, USP6, ACR, NTRK2, GPR32, BBS10, SLC35H1, NTM, PIK3C2B, TEX264, ZNF419, RAB2A, ACTR3B, RRP8, HLA-DRB4,
TMEM156, TSHZ2, BAP1, GATAD2A, TIMM23, ITPA, PLSCR2, MADD, HECW1, CAMTA1, TNR, IQSEC3, RPL27, LY9, MTMR3, MRPL52, KIAA0509, MTHFSD, FSTL4, MIER2, SEMA7A, SERPINA7, TUBB1, PSG1, DPF1,
PRELP, MAST2, DEFB4A, DCAF8, GLRX3, KCNJ5, LARS1, SCN10A, LOC100130331, DDX23, NLE1, ETV6, HOXD3, EML2, PARK7, MGC12488, TRIM33, NMT1, PDHB, TNFRSF10C, NRP2, POLR3D, PALMD, RPL41, RGS12,
KIR2DS2, SPCS3, AIFM1, DHX30, CCL27, NCS1, VGLL3, RPS2P45, C8G, C1orf216, TNK1, CHRNA2, ATP6V1B2, SPRYD7, TIAM2, SPINT3, SLC25A17, EIF2B5, RPN1, FAXDC2, SMARCC2, IRS4, ARHGAP33, ZMYM1, CUL3,
GP6, TGFBRAP1, ZNF7, UMPS, GRIK2, ANKH, OPCML, GNG7, EIF3A, F11, PTPRT, NOP2, MMS19, USP29, RPS17, PRPF3, ENOX1, LAMA4, SMCO4, EIF3K, RPL28, NSUN7, TIMM8A, CD3E, FBL,
MED31, TARS1, LRRC23, KIR2DS5, RPL13, HNRNPA2B1, TLX1, RGS6, DDX17, ZFAND6, TGM2, TRAIP, PPP1R10, SNU13, PLTP, ASAP1-IT1, IFNA6, DOCK5, RBP4, NPVF, LYRM9, HNRNPDL, KAT8, SEC22B, CNOT6

Down-regulated or lower (300):
ACSM3, ACTG1, ADAMTSL3, AGGF1, AKIRIN2-AS1, AMBN, AP1S2, ARID3A, ARR3, ATP8B4, BAG4, BCAP29, BMP4, BMP8A, BMX, C22orf46P, C5orf22, CA14, CABP2, CACNA1G, CACNA2D1, CAMK2G, CAMK4, CASP10, CCDC81,
CCR10, CD300C, CDC20, CDCA8, CDHR2, CDK16, CDK4, CDON, CELSR1, CERT1, CFAP46, CHD5, CHFR, CHMP4A, CHPF, CLCN2, COIL, COL6A2, COX11, CRYGB, CYP2A7P1, DCHS2, DDX39A, DENND1A, DHX16,
DLEU1, DNAJA4, DND1, DPY19L1P1, DRD4, DTNA, DYNC1I1, DYNC1I2, DYNC1LI2, EHD3, EIF4EBP2, ELP5, ELP6, EPHB2, ERICH1, ERMAP, ESRRB, FBXO4, FBXW10B, FDPS, FER1L4, FLRT1, FOXA1, FOXH1, GARS1,
GCH1, GDF11, GIPR, GIT2, GJA8, GNAT3, GNG13, GPN2, GPR45, GRIN1, GRM1, GSTT1, GUCA1A, GZMK, H3C3, HAND2, HAUS6, HCG4B, HCN2, HERC4, HIPK1, HMGN2, HMGN5, HOXB7, HOXD13,
HPX, HS3ST3B1, HSF1, HTR3B, HYMAI, ICOSLG, IGFBP5, IGLV6-57, IL18, IQCE, IQCH, JAM2, KCNA3, KCNAB3, KCNC4, KIAA0087, KLF13, KLRG1, KMT2D, KRT83, KRT8P12, LCK, LHX1, LHX5, LILRA5,
LOC100129648, LPCAT1, LRFN3, MAG, MAGI2, MAPKBP1, MAT1A, MKRN7P, MMP11, MMP24, MNX1, MRM1, MRTFB, MS4A6A, MSRA, MTERF4, MTNR1A, MYC, MYEF2, MYO10, MYOC, NDST3, NDUFS3, NEUROD4, NLRP3,
NMRK2, NOL10, NPHP4, NPY6RP, NR6A1, NRG2, NRSN2, NTSR2, NYNRIN, OCA2, OPA1, OPRM1, OR10C1, OTUD7B, OVOL1, P2RY10, PACRG, PAQR4, PAX3, PBOV1, PBRM1, PCDHB11, PCMT1, PDE1B, PGAP6,
PIGC, PIK3CG, PISD, PITX2, PIWIL2, PLEKHH3, PMEL, PNMA2, POFUT2, POLD1, POLR2H, POU3F3, PPFIA2, PPID, PPP1R12A, PPP1R26, PPP4R2, PPT1, PRCP, PRDM13, PRDM16, PRDM4, PRKAR2B, PRMT2, PRSS1,
PSG11, PSMA5, PTCD3, PTGES3, PTPN1, PTPRCAP, PWP2, RAD54L, RBPJL, RFK, RFX3, RGR, RGSL1, RHOC, RIBC2, RNF103, RNF122, RNF7, RNH1, ROR1, RPL7A, RPS24, RTN4, RXRA, SAP130,
SBSPON, SCLY, SDHAP1, SERINC1, SGCD, SIT1, SLC12A7, SLC17A2, SLC18A1, SLC28A2, SLC2A4RG, SLC5A6, SLC61A1, SLC66A3, SLC9A2, SLCO5A1, SMA4, SMAD6, SPHK2, SPIN1, SPTBN4, SRF, ST13, ST8SIA2, STAG3L4,
STK4, STMN1, STX2, STX3, SUMO4, SYT17, TAF1B, TBX19, TBX2, TEDC2, TK1, TLL2, TMEM238L, TNFAIP8, TNN, TOP2A, TPH1, TPST1, TRAV8-3, TRIM48, TRIM9, TRMT5, TRMT9B, TSPY1, TSR2,
TTLL3, TUBA1B, TXNDC9, UBE2D1, UBE2D3, UBE2I, UCKL1, UTP18, VIPR2, VSIG10, VSX1, WDR44, XPO4, YAP1, ZDHHC11, ZFY, ZNF202, ZNF33B, ZNF43, ZNF432, ZNF460, ZNF473, ZNF480, ZNF529, ZNF576
